Gene set: Genes Up-Regulated In HDACi-106 Treated PBMCs From Friedreich Ataxia Patients Vs Controls GSE30933
Species: Homo sapiens
Database: Enrichr library HDSigDB Human 2021
Study: GSE30933
Set type: gene signatures collected for Huntington's disease research
Resource: https://www.hdinhd.org/

Genes (369):
MRPL15, MCM2, LAG3, VAMP5, FAH, CDCA5, HLA-DRB5, DCTPP1, CDCA2, CD209, LGALS9B, TPX2, HBE1, WASH6P, GNGT2, LIMK1, CEACAM6, KNTC1, APOD, MICOS13, PTMS, RMDN3, WASH2P, PSMD1, KIF1A,
DNAJC12, GBGT1, G6PC3, SRRT, NME2P1, CTSA, EBNA1BP2, THOP1, RFX1, SLC38A7, IL2RA, C1QB, TOP2A, OAF, WARS1, HBG2, CD38, IGF2BP2, PCLAF, DUS3L, UQCRHL, SPAG5, LRRFIP1, SGO2, ZNF593,
AURKB, SNRNP25, HNRNPAB, MAPK13, LAP3, CLUH, CENPF, NME2, SAR1B, BUB1, C2, ATP2A2, PLA2G7, SLC5A6, EPHB2, TTF2, CSTF2, USP5, TPSB2, CISH, ACP5, NOP16, CEACAM7, CAMK1, UBE2S,
AMY2B, ACOT7, PIEZO1, RASGRP3, CXCL10, HMMR, PSMB8, MTAP, MB21D2, DHRS4L2, RBP1, MAN2B1, GIMAP8, TRIP13, POLR1C, NDN, IGFBP7, BCL2L2, POLE2, DESI1, CDCA8, MRPL24, ASPM, AMY2A, FBXO6,
CEP55, AMY1C, CDT1, EFTUD2, GLMP, AK2, TUBB2B, CCNF, NRROS, PRG4, PSG6, HK3, ATP8B4, CCNA2, CYB561A3, BLOC1S5, TAP2, EXO1, ENG, HLA-DOA, PSG9, COMMD1, MAPKAPK3, F12, RPLP1,
HBD, MRPL12, NME1-NME2, ARRB1, UQCRH, LRPAP1, NCAPG, MELK, CHCHD6, PSG3, METTL26, GBP1, SBNO2, MGRN1, MAST4, TTC23, MYDGF, JAK2, VARS1, CTSZ, PRORP, PLK4, P2RY6, GINS2, UHRF1,
TMEM236, CENPE, LGALS9C, DHRS4, WASH3P, CD84, ACP2, RAD51AP1, GHDC, PSME2, KIF11, PHF19, APOC1, CEACAM1, JOSD2, COPRS, LGALS3BP, HBB, POLQ, DSCC1, UAP1L1, FASTKD1, DPP9, CNDP2, PEPD,
TYMS, STAB1, CKAP2L, SNX8, RNH1, FES, PTMA, IKZF4, MIS18BP1, SERPING1, NRP1, MYOF, GBP5, ABI3, HSPE1, GALM, UBD, BHLHE41, CENPM, MAD2L1, CTPS1, SLC2A8, TNFSF13B, BATF, AMY1B,
PUM3, CPA3, BRI3, FIS1, NUSAP1, LARS2, CBS, PTPN23, GBP3, SLC5A8, URM1, DGKA, PSG4, ISOC2, PARVG, C1QA, UROD, ACY1, WASHC1, MGST2, MAT2A, TMEM138, LY96, UBE2T, ATIC,
HAVCR2, SUSD1, EPSTI1, NR2C2AP, TPSAB1, ATOX1, SOCS2, IGSF6, CENPA, GLYCTK, RCN1, RPS21, PSG1, MCM4, PTTG2, SLC39A11, PKMYT1, NR1H3, STAMBPL1, PSTPIP2, GBP2, ATP5MC1, GRWD1, RENBP, DLGAP5,
JCHAIN, NDUFS8, SRM, FEZ2, GMPPA, PSG8, CXCL9, MCM10, TCN2, APEX2, NT5DC2, RRP9, ARHGAP10, SLCO2B1, NAGPA, UBE2C, NEFH, PCBD1, FCER1G, SASH1, CCNB2, MMP9, HJURP, ATP6V1D, FCER1A,
AMY1A, PTTG1, POGLUT3, ALG8, NDUFV2, SLC38A10, TUT1, PMCHL2, TRPV2, STAT1, KIF15, BCL2L1, WDR4, PSG7, COTL1, FGR, TRIP6, HBG1, POLD1, HLA-DRB3, C1QC, IL27RA, HLA-DRB4, NUP85, CDC20,
REXO5, NTPCR, CKS2, BUB1B, PBK, CIITA, CKS1B, IFI35, SLC25A22, KIF20A, TK1, IPO4, CCL8, FBP1, FERMT3, FUOM, DUSP3, IRF9, CLEC1A, PTTG3P, PMCHL1, E2F2, WASH4P, TOMM40, DHRS4L1,
PCK2, RGS12, ATP5MF, MLEC, CDKN3, SLAMF8, LRP8, SLC9A9, PRC1, PPARG, RPS6KA4, MCM5, DTL, CDK1, SMARCC2, CDCA7, SLC37A2, CTSC, POLR2E, CEACAM5, ZSCAN26, PMCH, LMNB2, SLC29A1, HEMK1,
SARS2, LHFPL2, HSPH1, CCDC34, NAGLU, HAPLN3, H2AX, PLCB2, PLAU, PRXL2B, HLA-DRB1, TNFSF13, LGALS9, TTYH3, RMI2, HSD17B14, TRIM21, DPP3, PSMD14
